Organism: Homo sapiens
Source: Harmonizome dataset LINCS L1000 CMAP Signatures of Differentially Expressed Genes for Small Molecules
Set type: small molecule perturbation
Association: gene-small molecule associations by differential expression of gene following small molecule perturbation
Measurement: gene expression by L1000 assay

Increased expression (35):
AARS1, ADM, AKR1C3, AQP9, ASNS, ATF4, CBS, CTH, CYP1B1, DDIT4, EIF4EBP1, EPRS1, GARS1, GSTA1, HMOX1, MARS1, MTHFD2, NTS, PCK2, PHGDH, PMAIP1, PSAT1, REG1A, RGS4, SARS1,
SERPINA1, SHMT2, SLC2A3, SLC7A1, SLC7A5, STC2, VEGFA, XBP1, XPOT, YARS1

Decreased expression (11):
AHNAK2, CCL5, ELK3, GAS1, HMGCS1, LRIG1, NFIB, SRPX, SYNM, TGFBR2, TM4SF1

Set: BRD-A25004090_erastin_PC3_24.0_h_4.8_um
